LJP006 BT20 24H-GSK-1059615-10
Homo sapiens, Enrichr library LINCS L1000 Chem Pert

Set type: genes differentially expressed after treatment with a drug or compound
Resource: https://clue.io/

Up-regulated or higher (106):
NEAT1, INSR, YPEL5, CDK5RAP3, SGK1, GSDMB, TNC, GPNMB, RESF1, CD74, RASGRP1, NPTX2, BAZ2B, SERPINF1, ABCA1, GABARAPL1, DCN, H2AC6, CYTH1, CLEC2B, FOXO4, DHRS3, MARF1, ESR1, EGFR,
ERBB4, TXNIP, TMT1A, BCL6, TSC22D3, STX1A, FAP, WIPI1, RNASE4, SCARB2, INPP4B, HOOK2, CTSS, SYNE3, NIBAN1, HECA, ASPN, ACKR3, IRS2, LGALS8, MACF1, H1-2, ABHD4, TRA2A, TNFSF10,
TPBG, EVI2A, P4HTM, ST6GAL1, BSG, E2F2, CALCOCO1, MAN2A1, SAT1, LXN, LRRC15, LINC00342, GLUL, AAMDC, H1-0, ERBB3, IGF2BP3, ARMCX1, AZGP1, CA12, HBP1, POSTN, DEPP1, PILRB, ZNF91,
ANKRD36B, IDO1, COL1A1, ARHGEF12, SELENOP, AKAP8L, GATA3, H2BC5, CFB, SOX4, PIK3IP1, RTN2, GRN, BCL3, TPP1, KLF9, CCL20, OLFM1, F13A1, STK38L, CPD, CHI3L1, H2BC12, ISG20, PGGHG,
CDK19, SOD2, CCDC28A, TRPS1, TIMP3, ANKRD10

Down-regulated or lower (116):
- ABCE1 (ATP binding cassette subfamily E member 1)
- ADSL (adenylosuccinate lyase)
- AGPAT5 (1-acylglycerol-3-phosphate O-acyltransferase 5)
- AK2 (adenylate kinase 2)
- AK4 (adenylate kinase 4)
- AKAP12 (A-kinase anchoring protein 12)
- AMIGO2 (adhesion molecule with Ig like domain 2)
- ANXA3 (annexin A3)
- ARHGAP29 (Rho GTPase activating protein 29)
- ATG3 (autophagy related 3)
- B9D1 (B9 domain containing 1)
- BAG2 (BAG cochaperone 2)
- BNIP3 (BCL2 interacting protein 3)
- C1QBP (complement C1q binding protein)
- CAV1 (caveolin 1)
- CAV2 (caveolin 2)
- CAVIN1 (caveolae associated protein 1)
- CCNB1 (cyclin B1)
- CCT2 (chaperonin containing TCP1 subunit 2)
- CCT5 (chaperonin containing TCP1 subunit 5)
- CDC123 (cell division cycle 123)
- CDC25A (cell division cycle 25A)
- CDK4 (cyclin dependent kinase 4)
- CETN2 (centrin 2)
- COL9A3 (collagen type IX alpha 3 chain)
- COTL1 (coactosin like F-actin binding protein 1)
- CSE1L (chromosome segregation 1 like)
- CSRP1 (cysteine and glycine rich protein 1)
- CYB5A (cytochrome b5 type A)
- DCTPP1 (dCTP pyrophosphatase 1)
- DEFA5 (defensin alpha 5)
- DES (desmin)
- EIF5A (eukaryotic translation initiation factor 5A)
- ENO1 (enolase 1)
- FASN (fatty acid synthase)
- FERMT1 (FERM domain containing kindlin 1)
- FGFR2 (fibroblast growth factor receptor 2)
- FLNA (filamin A)
- GPI (glucose-6-phosphate isomerase)
- GSTM3 (glutathione S-transferase mu 3)
- HPRT1 (hypoxanthine phosphoribosyltransferase 1)
- HSPA8 (heat shock protein family A (Hsp70) member 8)
- HSPD1 (heat shock protein family D (Hsp60) member 1)
- ID3 (inhibitor of DNA binding 3)
- IRAK1 (interleukin 1 receptor associated kinase 1)
- KARS1 (lysyl-tRNA synthetase 1)
- KCTD12 (potassium channel tetramerization domain containing 12)
- KRT17 (keratin 17)
- KRT18 (keratin 18)
- LAPTM4B (lysosomal protein transmembrane 4 beta)
- LDHB (lactate dehydrogenase B)
- MAPK13 (mitogen-activated protein kinase 13)
- MCAM (melanoma cell adhesion molecule)
- MIF (macrophage migration inhibitory factor)
- MLF1 (myeloid leukemia factor 1)
- MMP12 (matrix metallopeptidase 12)
- MRPL12 (mitochondrial ribosomal protein L12)
- MRPL3 (mitochondrial ribosomal protein L3)
- MYL9 (myosin light chain 9)
- NDUFAF4 (NADH:ubiquinone oxidoreductase complex assembly factor 4)
- NOC3L (NOC3 like DNA replication regulator)
- NOLC1 (nucleolar and coiled-body phosphoprotein 1)
- ODC1 (ornithine decarboxylase 1)
- OLFM4 (olfactomedin 4)
- PACSIN3 (protein kinase C and casein kinase substrate in neurons 3)
- PAPSS2 (3'-phosphoadenosine 5'-phosphosulfate synthase 2)
- PDLIM2 (PDZ and LIM domain 2)
- PDSS1 (decaprenyl diphosphate synthase subunit 1)
- PDXK (pyridoxal kinase)
- PFKP (phosphofructokinase, platelet)
- PGAM1 (phosphoglycerate mutase 1)
- PGM1 (phosphoglucomutase 1)
- PI3 (peptidase inhibitor 3)
- PIK3C2B (phosphatidylinositol-4-phosphate 3-kinase catalytic subunit type 2 beta)
- PMP22 (peripheral myelin protein 22)
- PNO1 (partner of NOB1 homolog)
- PNP (purine nucleoside phosphorylase)
- PON2 (paraoxonase 2)
- PPARG (peroxisome proliferator activated receptor gamma)
- PPIB (peptidylprolyl isomerase B)
- PPIC (peptidylprolyl isomerase C)
- PSMA4 (proteasome 20S subunit alpha 4)
- PSMG1 (proteasome assembly chaperone 1)
- PYCR1 (pyrroline-5-carboxylate reductase 1)
- RAN (RAN, member RAS oncogene family)
- RANBP1 (RAN binding protein 1)
- RIOX2 (ribosomal oxygenase 2)
- RPP40 (ribonuclease P/MRP subunit p40)
- RUVBL1 (RuvB like AAA ATPase 1)
- S100A10 (S100 calcium binding protein A10)
- S100A2 (S100 calcium binding protein A2)
- S100A7 (S100 calcium binding protein A7)
- SDF2L1 (stromal cell derived factor 2 like 1)
- SFN (stratifin)
- SKIC8 (SKI8 subunit of superkiller complex)
- SKP2 (S-phase kinase associated protein 2)
- SLPI (secretory leukocyte peptidase inhibitor)
- SNRPE (small nuclear ribonucleoprotein polypeptide E)
- SPRR1A (small proline rich protein 1A)
- SRM (spermidine synthase)
- TAGLN2 (transgelin 2)
- TFRC (transferrin receptor)
- TIMM8B (translocase of inner mitochondrial membrane 8 homolog B)
- TIPIN (TIMELESS interacting protein)
- TLCD3A (TLC domain containing 3A)
- TOX3 (TOX high mobility group box family member 3)
- TPM1 (tropomyosin 1)
- TRIP13 (thyroid hormone receptor interactor 13)
- TSPAN8 (tetraspanin 8)
- UBE2E3 (ubiquitin conjugating enzyme E2 E3)
- UBE2L3 (ubiquitin conjugating enzyme E2 L3)
- UCHL3 (ubiquitin C-terminal hydrolase L3)
- UQCR10 (ubiquinol-cytochrome c reductase, complex III subunit X)
- WDR77 (WD repeat domain 77)
- WNT5A (Wnt family member 5A)
- YWHAE (tyrosine 3-monooxygenase/tryptophan 5-monooxygenase activation protein epsilon)
